Chlorhexidine (diacetate)_SW1417
Homo sapiens, Harmonizome dataset Tahoe Therapeutics Tahoe 100M Perturbation Atlas

Chlorhexidine (diacetate) perturbation in SW1417 cell line (Tahoe Therapeutics)

Set type: drug perturbation
Association: gene-drug perturbation associations by differential expression of gene following drug perturbation
Measurement: gene expression by RNA-seq

Increased expression (100):
- RPS12 (ribosomal protein S12)
- RPL35A (ribosomal protein L35a)
- HNRNPA1 (heterogeneous nuclear ribonucleoprotein A1)
- GOLGA4 (golgin A4)
- CTNNB1 (catenin beta 1)
- MACC1 (MET transcriptional regulator MACC1)
- GPRC5A (G protein-coupled receptor class C group 5 member A)
- TXNRD1 (thioredoxin reductase 1)
- MATR3 (matrin 3)
- MKI67 (marker of proliferation Ki-67)
- FTL (ferritin light chain)
- KMT2E (lysine methyltransferase 2E (inactive))
- SET (SET nuclear proto-oncogene)
- TMEM41B (transmembrane protein 41B)
- CCNL1 (cyclin L1)
- RPS3 (ribosomal protein S3)
- RPS2 (ribosomal protein S2)
- SEMA3B (semaphorin 3B)
- SLC2A1 (solute carrier family 2 member 1)
- ANXA11 (annexin A11)
- RPL37A (ribosomal protein L37a)
- SRRM2 (serine/arginine repetitive matrix 2)
- SNX9 (sorting nexin 9)
- RPS19 (ribosomal protein S19)
- LOC102724023 (glutamine amidotransferase class 1 domain containing 3B)
- KMT2C (lysine methyltransferase 2C)
- GCLC (glutamate-cysteine ligase catalytic subunit)
- PABPC1 (poly(A) binding protein cytoplasmic 1)
- NAMPT (nicotinamide phosphoribosyltransferase)
- FOSL1 (FOS like 1, AP-1 transcription factor subunit)
- EIF2S2 (eukaryotic translation initiation factor 2 subunit beta)
- PNN (pinin, desmosome associated protein)
- DCUN1D3 (defective in cullin neddylation 1 domain containing 3)
- CD46 (CD46 molecule)
- SF3B1 (splicing factor 3b subunit 1)
- RPL17-C18orf32 (RPL17-C18orf32 readthrough)
- FTH1 (ferritin heavy chain 1)
- MKRN1 (makorin ring finger protein 1)
- LMTK2 (lemur tail kinase 2)
- TMF1 (TATA element modulatory factor 1)
- SLC25A5 (solute carrier family 25 member 5)
- SFTPA2 (surfactant protein A2)
- TPM3 (tropomyosin 3)
- RPL18 (ribosomal protein L18)
- PSMA7 (proteasome 20S subunit alpha 7)
- ZNF148 (zinc finger protein 148)
- IGF2BP2 (insulin like growth factor 2 mRNA binding protein 2)
- RPS17 (ribosomal protein S17)
- RAB6A (RAB6A, member RAS oncogene family)
- HSP90AB1 (heat shock protein 90 alpha family class B member 1)
- SLK (STE20 like kinase)
- NDRG1 (N-myc downstream regulated 1)
- UBXN1 (UBX domain protein 1)
- RPS27 (ribosomal protein S27)
- RPL36 (ribosomal protein L36)
- RPL3 (ribosomal protein L3)
- CENPF (centromere protein F)
- MLEC (malectin)
- HSPA8 (heat shock protein family A (Hsp70) member 8)
- RAD23B (RAD23 nucleotide excision repair protein B)
- RPL11 (ribosomal protein L11)
- ARHGEF12 (Rho guanine nucleotide exchange factor 12)
- RPLP1 (ribosomal protein lateral stalk subunit P1)
- KIF5B (kinesin family member 5B)
- KDM7A (lysine demethylase 7A)
- RPL37 (ribosomal protein L37)
- TMED2 (transmembrane p24 trafficking protein 2)
- ESYT2 (extended synaptotagmin 2)
- KDELR1 (KDEL endoplasmic reticulum protein retention receptor 1)
- KTN1 (kinectin 1)
- RPL30 (ribosomal protein L30)
- MYH9 (myosin heavy chain 9)
- MT2A (metallothionein 2A)
- LUC7L3 (LUC7 like 3 pre-mRNA splicing factor)
- RFLNA (refilin A)
- HMGA1 (high mobility group AT-hook 1)
- RND3 (Rho family GTPase 3)
- RPS7 (ribosomal protein S7)
- HNRNPDL (heterogeneous nuclear ribonucleoprotein D like)
- PTPN12 (protein tyrosine phosphatase non-receptor type 12)
- ARRDC3 (arrestin domain containing 3)
- FAM3C (FAM3 metabolism regulating signaling molecule C)
- KPNB1 (karyopherin subunit beta 1)
- LAMB3 (laminin subunit beta 3)
- USP3 (ubiquitin specific peptidase 3)
- CYP2S1 (cytochrome P450 family 2 subfamily S member 1)
- DST (dystonin)
- SPCS2 (signal peptidase complex subunit 2)
- AVL9 (AVL9 cell migration associated)
- DPY19L1 (dpy-19 like C-mannosyltransferase 1)
- PELI1 (pellino E3 ubiquitin protein ligase 1)
- PLAUR (plasminogen activator, urokinase receptor)
- CLDN3 (claudin 3)
- ANP32B (acidic nuclear phosphoprotein 32 family member B)
- EIF4G1 (eukaryotic translation initiation factor 4 gamma 1)
- SREK1 (splicing regulatory glutamic acid and lysine rich protein 1)
- ERO1A (endoplasmic reticulum oxidoreductase 1 alpha)
- AKAP13 (A-kinase anchoring protein 13)
- RPS26 (ribosomal protein S26)
- ANXA1 (annexin A1)

Decreased expression (100):
PTMA, GAPDH, UBC, AHNAK, KRT8, TMSB10, NFAT5, CTNNA1, MAML2, SMURF2, IFRD1, ABTB2, GNAS, CCND1, STAU1, SCD, GMDS, PARP14, PERP, ACTG1, RALY, AGAP1, PTPRN2, ANXA2, IER3,
HSPA5, VCL, ZSWIM6, CANX, IMMP2L, DLG1, INTS6, RPS27A, SLC12A2, RPS24, DCBLD2, ZMYND8, HDLBP, KDM3A, PKM, ZBTB20, SLC20A2, TPT1, ROCK2, ARL6IP1, SPDYA, LRPPRC, APLP2, NFIA, IARS1,
SERPINE2, H1-0, LARS1, ASAP1, TMEM123, ZNF217, SNTB1, SDC4, ARHGAP26, EHBP1, EIF4A2, CALM2, S100A10, CTBP2, PTPRK, KCNH8, PPP6R3, RCOR1, CTNNA2, CD2AP, TEAD1, RPL28, CBFA2T2, SP100, PCSK5,
SLC38A2, ZNFX1, NEBL, CDK13, UBAP2, CUX1, UBR5, RPS11, S100A6, EIF4A1, RHEB, RPL14, ARFGEF2, FAM107B, FUS, PCLO, SDK1, FNDC3B, OSBPL8, SMAD3, EXOC4, POTEF, SERINC5, RNF213, PDIA4
